Quinapril
Homo sapiens, Enrichr library LINCS L1000 Chem Pert Consensus Sigs

Set type: genes differentially expressed after treatment with a drug or compound
Resource: https://maayanlab.cloud/sigcom-lincs/#/Download

Up-regulated or higher (249):
ACKR3, ACTA2, ACVR1B, ADA2, ADD3, AGL, AIP, AK4, AKAP12, AKAP8, AKR1B10, ALDH1A1, ALDH1A3, ALDH3A1, ALDH3B2, AMACR, ANO10, ASF1B, ATP10D, AZU1, BBOF1, C1S, C2CD2, CALD1, CALML3,
CASP10, CCL18, CD200, CDK8, CDKN1B, CEACAM5, CEACAM6, CEP55, CES1, CHEK1, CHEK2, CHP1, CIAO3, CLCA2, CLEC11A, CNN1, COL1A1, COL1A2, CORO1B, COX4I1, COX7A1, CPD, CRAT, CRCT1, CRK,
CRYM, CSGALNACT1, CSTA, CTSB, CTSG, CXCL1, CXCL6, CXCL8, CYP4F3, DACH1, DCXR, DEFA4, DEFA6, DEFB1, DIO1, DLST, DNAJC9, DNTT, DSG3, DUOX2, DUSP5, EIF4A3, ELANE, ELF3, ELK3,
ELP5, ENC1, ERLIN2, EYA2, F2R, F8, FGFBP1, FKBP14, FRAT2, GABRP, GATA2, GCNT1, GINS2, GLUL, GNAS, GPX2, GSTP1, GTPBP8, GUCY1A1, HBB, HEBP2, HILPDA, HMGCS1, HOPX, HOXC6,
ID2, IDE, IDH2, IFT20, IGFBP2, IGFBP5, IL13RA2, INPP5F, ISLR, ITGAE, JUND, KAZN, KCNJ16, KDM3A, KIF11, KIF15, KRT14, KRT15, KRT16, KRT5, KRT6A, KRT6B, KRT7, LBH, LCN2,
LDLRAD4, LGR5, LIPG, LTBP2, LY6D, LYZ, MAB21L2, MAFB, MAN1A1, MAP3K1, MCM10, MFAP5, MGP, MGST3, MICB, MID1, MNDA, MPO, MS4A3, MS4A6A, MSRA, MSX1, MT1E, MT1F, MUC4,
MYB, MYO5C, NAXD, NCOA1, NDRG2, NDUFV1, NHERF1, NKX3-1, NPRL2, NSDHL, NUDT1, NUSAP1, OAT, OLFM4, OSR2, PAN2, PCP4, PCSK5, PDP1, PERP, PEX11A, PFKL, PGAM1, PGD, PHACTR2,
PI3, PLA2G2A, PLBD1, PLPP3, POLR2J, POU4F1, PPP1CA, PPP2R5E, PRMT1, PROM1, PRPF8, PRTN3, PSMB3, PTPRD, RAB11FIP1, RAB25, RABEP2, RAD23B, RALGPS1, RALY, RARRES1, RBL2, REG3A, RGS2, RHCG,
RHOB, S100A12, S100A14, S100A2, S100A7, S100A8, S100A9, SDC2, SELENOP, SERPINB3, SERPINB4, SF3B5, SFN, SLC12A2, SLC15A2, SLC2A3, SLC5A6, SMAD5, SMAGP, SNAP25, SORBS2, SPARCL1, SPRR1A, SPRR1B, SPRR2B,
SPTSSA, STEAP1, SULF1, SVIL, TBX3, TCF4, TLR4, TMSB15A, TNFAIP3, TNFSF10, TPPP3, TRAPPC3, TRIM29, TSPO, UBL5, UGP2, VAV3, VCAN, VSNL1, VTCN1, WDR82, WDTC1, WFS1, ZBTB38

Down-regulated or lower (250):
ALDH5A1, ADGRG2, ATF4, PPIB, PIK3CA, TENT4A, IKZF1, SAMSN1, DENND1B, ALOX15B, GRIA2, NPAS2, BMP2, PRDX6, MYBPC1, SUPV3L1, ASPH, TNFRSF17, GPER1, CD86, PDGFRL, FZD5, GNMT, CTSE, GNLY,
SWAP70, GPRC5B, SLC30A1, CUTA, ADIRF, MATN2, CAMSAP2, COL2A1, FBP1, DDX21, ZBTB16, PLEKHA5, CADM1, SOCS2, MAPK13, OPN3, PYCARD, POLR3G, LIF, CPE, ORC1, WT1, CLIC5, OLFM1, FUT1,
PFKFB3, LYPD1, DNAJC12, PDE9A, MGLL, MYBL1, GREB1, PLXNB2, CYBRD1, ABHD6, CYP4B1, BCAM, ABCC3, FOLR1, ANOS1, TOMM20, PLA2G4A, COL11A1, RHOF, HSPA4, CXCL14, COCH, OGFRL1, NPDC1, TGFB1,
RFTN1, SLC38A1, HEY1, MLPH, ABCC4, TMPRSS3, GCH1, ACTA1, SLC39A8, USP7, PPBP, NVL, SLC7A11, DPP4, SSBP2, RTN2, SEZ6L2, TGFBR3, PFKM, ITM2A, HSD17B2, LPCAT1, CD79A, BST2, MS4A1,
TIMM9, IRS1, SPIB, IL7R, MN1, MSLN, MYL1, P2RX5, PPT2, SLC43A3, SCGB1D2, AIDA, PDGFC, CLEC2D, DLK1, ANXA10, TUBB2B, LRRC8D, SORL1, ZNF586, RELB, PF4, PLCG2, AGTR1, PLS1,
GAREM1, ATIC, PLA2G12A, PHLDA2, NMI, SST, TNNC1, TPD52, PHLDA1, RAI2, CTSZ, IGF2BP3, SULT1C2, FTH1, PLEKHM1, CCNB2, CTSD, COLEC12, CHL1, HMGA1, LXN, EIF1AY, IFIT1, CD40, GNAI1,
KYNU, SDC4, TXNRD1, PID1, MMD, HPGD, F3, YTHDF1, SLC35F2, TNNT1, LPL, CD9, SRPX, FOXO1, PSIP1, PON3, AMIGO2, MOXD1, CCL4, PAPSS2, GLRB, CARD10, TMEM158, SLC7A5, PIEZO2,
LHFPL2, HSPA8, AHR, NELL2, ARNT2, TSPAN13, JMJD6, KCNMB4, ASS1, HOMER2, SH2B3, TCL1A, IDO1, NPY1R, FKBP4, RARRES2, SNAI2, KDM5D, SCUBE2, LOXL2, PEG10, CYP1B1, SLITRK5, ADCY1, TOX,
FST, MBOAT7, LGALS3BP, EXT1, ABCG2, RCBTB2, IER5, NAV2, RGS16, ABHD4, PPP1R16B, TNS3, ZNF217, GPC4, ITGA3, SGCE, GPC3, SRD5A1, LCP1, WIF1, VEGFA, RGS13, RBM34, CBS, LY6E,
SCGB2A1, MEST, CYB5R1, SPP1, CHAC1, SCG5, MET, L1CAM, VCL, SLC1A1, STUB1, HOXD1, EHD2, CELSR1, PTPRC, GMFB, JCHAIN, SERPINE2, IARS2, EEF1A2, CST1, SPON1, TFR2, CD55, RAP2A
